# CPC007 A375 24H-mls-0226420-10.0

Organism: Homo sapiens
Source: Enrichr library LINCS L1000 Chem Pert
Set type: genes differentially expressed after treatment with a drug or compound
Resource: https://clue.io/

Up-regulated or higher (61):
ABCA5, ABCA6, ACRV1, ADAM20, ADCK2, AKR1C1, ALG12, ARHGAP28, ARHGAP35, ARID1A, ASGR2, ASRGL1, ASS1, ATAD2, B9D2, BAIAP2, BCAN, BCKDK, BCL10, BLNK, BLOC1S1, BMP7, BTF3P11, C5, CALM1,
CBLL1, CDKL3, CEP72, CLDN7, CORIN, CSHL1, DCAF10, DECR2, DHX9, EPB41L1, FGA, GABRA6, GAPDH, GCFC2, GM2A, HESX1, HNF4G, IGFBP1, IPO9, ITSN2, KRT10, LGALS4, MAP2K2, MNAT1, MTMR7,
NCR3, NPM1, NRIP1, PPFIBP2, PPIA, PTK2B, RNPS1, SLC27A3, STK10, THAP11, WDR7

Down-regulated or lower (32):
LINC00115, CCZ1, CACNA1I, FTH1P5, TAPBPL, HADHA, ATP2A3, NRTN, L1CAM, APOA1, RAD9A, IL1R1, NRSN2, ALPK1, HLA-DRA, ABCC5, CACNB1, DTNA, PRKACA, EIF2B3, PUS7L, AGL, LDB3, CCL22, HAVCR1,
BTD, HNRNPL, HNF4A, CASP1, DRD1, ATG3, ATP2B2
